SLC7A1
Homo sapiens, CM4AI KOLF21J CRISPRi Gene Perturbation Atlas, Harmonizome

Up-regulated genes (190):
ABCA8, ABCA9, ABCB11, ACVR2B, ADGRE3, ADGRF5, AICDA, ANKRD1, ANKRD30A, ANKRD34A, ANKRD60, ANP32B, ANXA11, ANXA2R, AREG, ARHGAP8, ARL13A, ARL9, ARPP21, ASAH2, ASB10, ASPA, ATP13A5, AVPR2, BMP5,
C17orf78, C1orf141, C1orf232, C7orf33, CABCOCO1, CALHM1, CCDC83, CCIN, CD300LF, CD34, CD80, CDC14C, CEP131, CHI3L2, CIITA, CIMAP1D, CLEC4C, CLEC5A, COL11A1, COQ5, COX4I2, CROCC2, CTSW, CYP2A6, DCAF4L2,
DDX18, DDX53, DEFB118, DGAT2, DMBT1, DMP1, DNASE1L1, DOK2, DRICH1, ELAVL3, ELOVL3, EPHB3, EXOSC7, FAIM2, FCER1G, FKBP1C, FNBP4, FOLR1, GABRA6, GALP, GATA6, GH1, GINS2, GNG3, GOLGA6D,
GP5, GPR149, GSC, GUCA1C, H2BC12, H2BC26, HELT, HRH1, HS1BP3, HSPA6, IRF5, KCNA7, KCNJ1, KL, KLK3, KLLN, KRT80, KRTAP4-16, LGALS2, LHX5, LMO3, LRRC74B, LYLDT1, MCIDAS, METRNL,
MIER2, MINAR2, MMP10, MRPL53, MSANTD5, MTUS1, NEK11, NFAM1, NOTCH2NLR, NRG4, NRN1, NRSN1, OCA2, OMP, OR1L8, OR2L5, OR52N4, OR5A1, PASD1, PCDHGA2, PDE6C, PIWIL4, PJA1, PLA2G12B, PLGLB2,
PLVAP, PON1, PPP1R14B, PPP3CC, PQBP1, PRRT1B, PRSS41, PTGFR, PTH1R, RAB11FIP4, RAET1E, RANBP6, RGCC, RGS7BP, RNASE9, RSPH10B2, SAV1, SAXO3, SDR16C5, SFRP5, SH3TC2, SHCBP1L, SHKBP1, SIGLEC8, SIX5,
SLC26A1, SLC2A5, SLC31A2, SLC36A3, SLC39A5, SP5, SPATA3, SPATA46, SPDYE6, SPINT4, STARD6, TACO1, TAL1, TBC1D32, TECRL, TFAP2A, TGM7, THSD1, TLCD1, TLE6, TLR1, TMEM100, TMEM45B, TMPRSS7, TREML1,
TRPM8, TRPV4, TSPAN1, TUBB3, UBXN11, UNC13C, VWA5B2, WDFY4, WEE2, WNT2, XPNPEP2, ZNF679, ZNF717, ZNF808, ZPLD1
